GSE120612 7 V 3 ETOPOSIDE HUMAN
Homo sapiens, Enrichr library RummaGEO DrugPerturbations 2025

Study: GSE120612
Set type: genes differentially expressed after treatment with a drug or compound
Resource: https://rummageo.com/

Up-regulated or higher (1640):
TNS3, TRERF1, PLPP3, TMEM43, PTPRC, IDH3G, GZF1, COL9A2, XAGE1A, ZXDB, ARHGAP31, RFX8, LILRA2, CLSPN, DYNC1I2, CD93, BSDC1, SLC5A6, NLRP12, S100A10, CCL5, USP33, KANK1, LAIR1, IFNAR2,
LPAR2, AIFM1, RGL4, SLC22A15, GCLC, FBN1, ATP8B3, IDH3A, CCNL1, GNPDA1, PROCR, TMEM164, BRIP1, PLPPR3, TJAP1, DBI, H1-2, HOMER2, PCNA, AFF2, DDX60L, RNF144A, FECH, CLEC11A, STAC,
SPPL2A, PSTPIP1, GAD1, DLX2, PVR, ANKRD36C, IL17RE, AZIN2, CRAT, IL13RA1, UROD, EP400, STING1, ZNF438, SH3KBP1, CD36, SLPI, SH3PXD2A, LSM8, ECM1, PALB2, DYSF, PIKFYVE, METAP1D, AHNAK,
CUL9, RNASET2, ACSL1, IRS2, SBDS, IFI30, RGL2, FZD1, TMEM131, NANP, SRPX, DEF6, H2AC25, STOX2, CITED2, MGST3, AK2, SACK1G, RAB27B, BCL2A1, SLC38A1, RCC1L, MSN, PDLIM2, RNF19B,
TMEM51, HAT1, TMEM185B, RILPL2, SEPSECS, SLC16A3, PNMA6A, CORO1A, RAB27A, SKAP2, NBPF14, NAGLU, GNAQ, CLEC12A, TMEM154, TUBA4A, LAGE3, SERPINB10, C1orf198, GSTO1, MAN2C1, ADGRE5, PIGG, SORL1, EEF1AKMT3,
CPNE8, MOSPD3, TNFRSF1B, PLOD1, SELPLG, WDR75, SLC4A11, ACTN1, PANK2, CRYBG3, ZNF275, SIPA1L2, DTD1, SMC3, PXK, PTGS2, NLRC3, TREM1, RAB32, SEMA4C, FBXO6, KCNN2, TRIM14, SH3GLB1, ZCCHC3,
RASSF1, SRRM2, ZNF888, LAMP5, MXD1, SLC25A37, PABIR2, CXCR2, CCNE2, TRIM56, MICAL2, GPR132, IGF2R, LTBR, CTSH, NXF1, TXLNA, RHOU, TYRO3, SLC16A9, PRKAG2, CD99, IL17RA, MBTPS1, PIR,
VAMP3, DYNC1LI2, CEBPZ, ABCA7, RBBP7, THAP10, ATG16L2, CDK5RAP3, MMP2, CDKN2A, FCGR2A, PLAUR, MSH6, ABCA3, FGR, SCPEP1, SFXN3, IGSF10, RAB44, TFE3, PTPN22, PLP2, OAF, HOXA9, KHDC1,
DDIT3, DDRGK1, C3, FOSL2, IGFBP2, ASB2, P2RX1, RPGR, SERPINB2, GOLM1, C1orf21, NCF2, RAB37, XK, FOSL1, BIN1, DUSP4, MCEMP1, CLEC1B, NCSTN, PITX1, TMEM63C, TMSB4X, ADCK5, CASP1,
CARD6, SLC35H1, CSTA, DOCK8, CAP1, PGBD2, FAM89A, MAP3K13, ABHD12, NUP210, NPDC1, GSAP, ZNF503, ANKRD44, LOC102724023, POLR1D, UNCX, ADCY7, ALDH16A1, HEBP2, CHMP4B, CNN2, PRPS2, RCN3, BHLHE41,
LFNG, ZBTB43, SEC11A, CRACR2B, PLAGL2, ZBTB38, SLCO4A1, B4GALT5, HEXA, NQO1, UROC1, ZNF394, PPP1R15A, RLIM, PLXND1, NFKB2, TIGD2, SPART, PECAM1, PLCG1, SLC10A3, SRD5A3, TSPAN5, STAT1, RHOQ,
SOAT1, ADGRA2, DUSP5, PPP1R12B, CD300C, SPAG1, MRPS25, RNASEH1, RNF24, FCGR1A, TRIM66, CD44, IDH3B, GSTP1, NBPF8, EPB41L3, FBXO22, ATF3, ATP13A2, TEX261, SCD, KLF6, TCIRG1, NCAPG, CAB39L,
MCM8, PNN, DLG5, SLC1A3, ASIC1, IL18, ATP6AP2, ASPH, MYSM1, QTGAL, STX11, PRSS12, NHERF1, NPTN, PPP1R14C, UBE2A, ZFP92, XRCC2, CEACAM4, CALU, TLCD3A, BTBD6, PIP4K2C, KCNH8, ABCF1,
BRWD1, NHSL2, MCM4, LILRB1, SEL1L3, ABCC10, CLN6, CAMKK1, ZNF789, CTSZ, ITPR3, CEACAM6, DENND11, CDC16, RELT, GAA, TNFSF13B, CENPB, C1orf216, PIGT, NKD1, CFAP119, ARPC2, CNRIP1, MAN2B2,
BEX2, MAN2A2, MYDGF, AP3B2, C16orf54, JUN, PDE1B, ZNF768, KCNK6, SLC35A4, WNT6, TOR1AIP1, ARMC5, OLFML2B, RSPH3, AMPD3, UNC50, WWC2, FAM120C, ACACB, PRKAR2A, EIF5B, PTMS, SETDB2, ACD,
MARCO, PEAK1, NLRP3, CBR1, MERTK, RXRA, VPS35L, S100A4, THOC1, DHRS7, ELF4, PLPP5, TNFAIP2, DAPK1, CCPG1, NOD2, ATP2B3, DENND1B, TRIM4, JAZF1, GADD45B, DOCK11, SRXN1, HSBP1L1, OCRL,
ERLIN1, ITGA5, SMIM3, MICALL2, GFI1, FUCA1, BHLHE40, NIBAN1, EPHB6, SLC23A1, BAG3, BMP1, C8orf82, RIPK3, SELENOW, STAT5A, RHOBTB2, QSOX1, NEMP1, LILRB2, KLF4, TNPO3, FANCB, RALGDS, CLCF1,
ARHGAP27, NPTXR, GOLGA8M, GGT1, GNG5, DCLRE1A, TIPARP, LMO2, IQCJ-SCHIP1, PLPPR2, SLC75A1, ANXA1, OS9, TOMM6, SYNGR1, S100A9, RDH13, USP4, SHROOM2, DZANK1, KIF21B, PHF20L1, ELOVL1, TTC38, CC2D1B,
CDKN2B, FRY, PCCA, GPD2, IFT74, DSN1, ERRFI1, PRDM2, SASH1, TENT5A, PPP1R9B, PLXNA1, SKI, MICOS10, DLX1, LRRC3, SLC35E1, ANKRD27, SLC37A2, SDC4, CGNL1, RNASEH2A, ENTPD7, LAPTM5, KANK2,
RNASE3, CCN3, ATP2B4, ASRGL1, SLC9A8, ARHGEF40, CCDC93, DNAJC2, TPRG1L, NCR3LG1, PTPRN2, TAF1, TADA3, TOR4A, MNDA, SLC39A7, CTSB, RALB, IRAK3, ELOVL5, VCL, COX7B, SPON2, CD4, RHOF,
ZHX3, MAFB, ADCY4, ITGA7, TREML2, SUCLG2, TMEM185A, ARHGEF1, MDFIC, HCST, SEMA3G, DNASE2, FPR2, ARHGAP4, ALDH9A1, SUGP2, STX3, GOLGA8R, GRIK3, SEMA7A, COMMD3, HOXC10, GPCPD1, IRX3, PRCP,
ESYT2, MTURN, RYK, CTDSPL, RAB20, KBTBD11, GRN, EPDR1, VAV2, CNTNAP3B, LONRF3, HOXA13, NIBAN2, NCKIPSD, MCM6, UBR4, COLQ, NBPF19, LGALS12, PDCD6IP, LITAF, MCL1, TLR2, FES, LZTFL1,
SIRPB1, PIEZO1, RUSF1, P3H3, MYCBP2, STOM, BRME1, ZNF780B, KCNAB2, RASSF4, DPYSL3, CSGALNACT2, EGR1, ASS1, CLCN5, FOSB, CD244, FCGRT, NARS1, CD99L2, GALNT6, AGPAT3, NDUFB4, DEF8, CCL3,
CLEC5A, BCAP31, PCYOX1L, ACOT11, SERINC3, TBC1D2B, POLA1, KIF5C, COPS2, TRPV2, HS3ST2, HADHA, GLMP, CORO2A, EMP2, EDEM3, TIMM8A, FURIN, KIF2C, SLC1A4, OTULINL, PDXK, ATP6AP1, SMOX, RNF8,
TMX4, CD82, CERS2, ST3GAL1, ITGA6, AIF1, SOX13, GIMAP1-GIMAP5, VASP, CEBPB, HTATSF1, PLEKHH1, TYROBP, VPS16, OSBPL5, CD300A, RAB31, SEC31B, NEGR1, HOMER3, PRDX4, SCCPDH, CCNL2, SORCS2, NAPRT,
STARD8, GPNMB, LRPAP1, CD33, PATL1, RIN1, B3GNT5, PRR14, PSD4, NOP56, LMO1, LATS2, EEPD1, NKTR, ZNF318, NDUFS5, FBXO43, BAMBI, SLC30A1, TACC1, LILRA1, BBS5, UNC13D, DCSTAMP, CRTAP,
HCK, RAB24, MYO1E, HOXC6, HEXB, KCNA3, PDPK1, ZNF35, SLC43A1, PPP1R26, HADHB, CST7, ITGB2, MMP1, RAB5IF, DDOST, CXCL2, MRAS, FGFR3, SLC36A4, APMAP, PLAU, UQCRC2, PLA2G4A, CDA,
CES1, LGALS9, MSRB3, SGK1, AMH, AGPAT2, DOCK5, CARD8, APBA2, FUCA2, TAX1BP1, GSTK1, IMPACT, CYBRD1, TBC1D20, SMPD1, CUL7, MTAP, WDR90, FOXC1, BST2, IL1RN, KLHL9, TMEM216, HOXA10,
TGOLN2, NPM3, RTL6, ZDHHC3, NFYA, GTSF1, PPIL1, MLC1, CHPF2, DOK2, HES6, ACAP3, POGLUT3, MROH1, RRM2, HPS1, PTTG1IP, CYBB, UCHL5, JAG1, DENND1C, LRP12, ARHGAP32, GNS, PLEKHG4,
APOBR, IL2RG, DHCR24, RGS19, SHOX2, SPNS1, SMAD3, CCNE1, VPS26B, IRAK2, ATP6V0B, INAFM2, RAB3GAP2, RASD2, EDEM2, TPX2, KLF10, UBN2, ANKRD35, ONECUT2, CCNA1, ORC6, RER1, PGRMC1, FCER2,
IGFBP7, CMTM4, NAT8, SULT1A1, GLYAT, MYO15B, CHPF, ADGRE2, PPARG, FRAT2, LACTB2, PALM2AKAP2, TNIK, SUPT7L, NKG7, KHDC4, LENG8, TMED3, SPINT1, FAM124A, SRF, SEPTIN3, ADCK2, CLU, ECHDC1,
ADPGK, MYADM, COMMD5, HOXA11, TXN2, SQOR, PCYOX1, HTATIP2, GTPBP2, LTB4R, PYGL, ADA2, IRF8, TNFSF9, PODXL2, GASK1A, ACAP1, ARHGEF10, COTL1, TXNRD3, INPP4B, CYP2S1, NBPF3, SYPL1, FXYD5,
DIS3L, CD46, LTV1, P2RY6, NFE2L3, PLOD3, PRKCD, RSRP1, INKA2, RENBP, SSR2, PLD3, TM9SF4, SLCO3A1, AZU1, CPVL, ANXA6, ARID3B, FXYD6-FXYD2, PARK7, CHI3L1, SP100, RPS6KA3, KBTBD2, E2F8,
IKBKG, LY6G5B, NRP1, AGRN, STAC3, PARP6, TNN, XYLB, CSTB, SSBP4, TNFRSF1A, ENOSF1, CCND2, SLC25A28, TBXAS1, MEA1, FAM110A, RTL8C, NDFIP1, HM13, CABLES1, LRIF1, IFT57, TJP2, ZBTB7B,
TBC1D9, VDAC3, SPATA20, GLMN, PLAGL1, MGLL, CD68, FCHSD1, NOTCH2, DENND3, CDC5L, PHF10, SLC2A4RG, KCNK5, ALCAM, IFNGR2, USB1, PPP1R12C, ZNF3, NTRK3, ENTPD6, CCDC66, CCDC88B, UPF3B, EGFL7,
TSPAN32, RNPEP, TLR4, S100A11, PCED1A, ARRB1, RTL8A, MFSD6, ZNF536, WASHC2C, MFSD1, PBDC1, DAB2, SERPINB6, LARS1, GBP5, NT5C2, FSTL3, IRF5, MROH6, EMILIN2, CA5B, KDELR2, CCDC136, COLGALT1,
HGSNAT, USP8, AGXT, CCDC57, PLCXD1, PTX3, MVB12B, CHAMP1, MAP3K21, TLE3, CDK16, ZBTB40, PEA15, PCNX2, THEMIS2, PLIN2, ANKRD36, SMC1A, ARMH1, NAGA, SMPDL3A, AGTRAP, CTSC, VAMP8, UNC5C,
HOXA1, ORMDL1, SIGLEC10, CD276, FCN1, DGAT1, THEM4, ZNF623, RAB29, ATF6B, LGALS1, MEIS2, TMEM121B, TUBA1C, NCF1, DUSP3, TUBB6, NDUFS2, SLC26A6, LOXL3, M6PR, IL10RA, CFP, LGALS3, MKI67,
VAT1, FUT4, RAB33A, NCAPG2, FAH, KIF4A, REEP6, S100A8, PGAP1, TRIM59, SATB1, NEK3, FOS, NOMO1, TPM3, TSPAN2, PTPN7, DUT, KCNMB1, NSMAF, CCL23, PLBD2, CCDC150, ZNF589, SLC38A10,
MRC2, MGST2, CDC25B, ASPNAT, HIP1, TXNDC12, LSP1, GPR84, PSEN2, UNG, SCN8A, PYROXD1, TMBIM1, OLIG1, PKNOX1, GXYLT1, PIWIL4, CENPF, SLC16A5, ADRB2, NBPF10, TMEM38A, ZNF83, OLA1, RBAK-RBAKDN,
ASAH1, RAB11FIP4, ABHD17C, LYST, DHDDS, ADAP1, GJB2, FCAR, EPHA1, NPEPL1, PYROXD2, PDIA5, C3AR1, PCK2, PON2, NRROS, ASPHD1, LCP2, ADAMTS9, ZFYVE26, CAPN2, CYP1A1, CPQ, CEBPG, MLEC,
STXBP2, ANXA5, SEM1, GARS1, C1GALT1C1, C6orf89, ICAM1, LONP1, CPPED1, SYNJ2, SELENON, C3orf80, HACD4, VANGL1, KIAA0319L, GBA1, HUWE1, CD37, GM2A, ICOSLG, ETV5, NBPF26, SLC8B1, COMMD4, PHKG2,
TBC1D2, CSF2RA, PHF1, SLC66A1, AUNIP, RASSF2, C1orf162, B4GALNT3, H1-0, ITGAM, PAQR6, GIMAP5, IKBKB, ARRB2, FOCAD, VIT, ADAM15, VDR, SIGLEC14, CALR, IDH1, NXF3, NQO2, C2CD2, GSDMD,
TMEM127, MAP3K2, LACC1, DYNLT1, CNIH4, SH3BP1, AGPAT4, FKBP1A, HSPA4L, SPI1, PLEC, ZYX, ZNF697, MAPK12, NWD1, ATP8B4, VSIR, GAPT, MYL5, NECTIN1, LRIG1, MX2, ANKRD13D, IER3, LAMP2,
KCNC4, NPC1, ENTPD1, TSHZ3, PARVB, NPC2, CDK5RAP1, TMEM163, DONSON, ITGAL, KLHL22, ZNF703, MPZ, KIF3B, LMNA, PIK3R5, ZNF469, SWAP70, NHSL3, ATP5MC3, SIGLEC12, P3H1, ALAS1, OBI1, ZNF146,
CNKSR3, GLUL, NCKAP1L, FOXD1, PHKA2, RASAL3, CDC42EP3, LPCAT1, ALOX5AP, MAD2L1BP, STIL, GMIP, TUBB3, PTGER4, PPT1, PLTP, HSD17B4, POLL, HNRNPC, PIP5K1C, ZKSCAN1, SERPINB1, INTS6L, GOLGA8N, NABP1,
NFE2, IL32, RUNX3, SERPINA1, TRMT11, SLFN13, C11orf21, GIMAP6, FA2H, PLEKHF2, DGKI, ANKRD10, HS1BP3, GPR183, CCZ1B, PDRG1, COL4A2, HLX, STEAP3, ARHGEF11, PRNP, ARPC1B, POMT1, ADI1, APOL6,
CCDC144A, ULK1, HYAL3, BMX, GMPR, ZNG1B, ARAP3, CSF3R, IGFBP4, TSPAN18, ZNF706, PRTG, NXPE3, FAM111A, ITPRIP, NIT2, SDF4, SLC17A5, EMP3, CREB3L2, KDM7A, PRKCB, UAP1L1, LGALS8, RAB7B,
FAM78A, CD300LF, ELOVL3, DOP1B, UNKL, MYD88, SQSTM1, RAB1A, ZNF700, C19orf38, RRAGC, CDC42SE1, UGGT1, SERTAD1, FIGNL1, PRRT4, MIER2, TMOD2, STBD1, COMMD7, ECE1, CFLAR, GUSB, SERPINE1, MGAM,
SPTLC2, IFIH1, TMC8, GLIPR2, TNRC18, ZRSR2, VKORC1, CARS2, DELE1, RGCC, SSBP3, ALDH3B1, GPR153, WDFY3, DPYD, IER2, PLXNC1, CMTR1, CLDND1, TMEM44, MYO1G, ATP6V1B2, UBOX5, POFUT1, RAB11FIP1,
CD163L1, OGT, SMIM10, IL18R1, HNMT, TMEM59, NEIL3, LRP8, SLC45A4, RFX2, NOL4L, RETN, UPF3A, LPXN, FAM156A, PYCARD, SEPHS2, AGAP3, MSH2, IDS, ZFP36L2, EMC1, ACADVL, CD63, MBOAT1,
CGAS, PRKDC, CREG1, F8A1, DDX39B, STRIP2, TMEM229B, RGS18, RNF166, SIRPB2, DST, SPPL2B, AHR, LYL1, PDIA3, ABR, MAPKAPK3, SLC29A1, CERCAM, SLC43A3, ITGA4, MOB3A, BMF, NDRG1, ARHGEF6,
GOLGA8A, CD83, PPIF, AMACR, ZNF180, RGS12, TDRD9, EIF6, ERGIC3, APOBEC3B, S100A6, TONSL, CYP4V2, GOLGB1, ATXN1, MARCKS, BASP1, ARID3A, BRCC3, PROS1, SH3BP2, MICA, TGM5, SNX10, GEN1,
TRMT6, SLC26A2, RIN3, ZNF780A, MAN2B1, EIF2S3, ATRN, TUFT1, CDADC1, STK17A, PHACTR3, C21orf58, PARVG, SLC6A8, NOMO3, PLEKHF1, IL6R, TSNARE1, SUMO2, MYO19, CD69, TIMP1, FAM50A, SSH1, SDK1,
ATP1A4, S100PBP, TMEM273, SEMA4A, MTCH1, RFLNB, IFRD1, H2AC6, TFDP1, KMT2A, TCF19, ZDBF2, CBX1, ZNF37A, DOCK2, UNC5A, FBXO44, TGFB1, GALNT11, C1RL, ABCD1, KIFC2, OSER1, P2RY2, TOR3A,
PER3, TFEC, CPAP, TRAF3IP3, FAM20C, GALNS, CLTCL1, SPG21, L3MBTL1, NFATC2, RPS6KA1, TMT1B, ZNF197, ZNF12, PCTP, SERPINB8, RANBP2, ZNF791, TNFRSF10B, ANLN, UBC, SLC20A1, NOTCH1, HRH2, STMN3,
TPR, PHACTR2, OGG1, NFATC2IP, EXO1, CR1, HSPG2, FFAR2, DHX15, CEP152, GNPTG, CTSA, TENT5C, CISH, DLC1, FAM219B, HEXIM1, HAAO, ZNF33A, LY6E, HSPA1A, SLC2A3, CSRP1, ITGB1, ST3GAL6,
ACTR3, CLK3, RBM5, PSMC2, NFE2L2, EIF4E3, SMARCD3, IL27RA, PSMG3, RBMS1, TNF, VASH1, PIGH, GRPEL2, RPN2, DMXL2, CALHM2, NAPSA, TM9SF2, TSC22D3, SMIM29, NDST1, SMCR8, SLC35B2, IMPA2,
FCER1G, IRF2BP2, GSN, ARRDC2, APLP2, APBB3, TASL, PLEK, KIF21A, PTGS1, ARHGAP9, SACS, IGF2BP2, ICA1, GRINA, YIPF3, IFITM1, RUNX2, LACTB, MAFF, INAVA, RPP25, GPX1, DEGS1, MXRA7,
ULK3, TNFRSF10D, PRKCSH, SUMF1, NETO2, ZSCAN9, MAVS, PLCB2, PPARGC1A, NRIP3, ZNF621, CARD9, SF3A3, MS4A3, PLEKHB2, ZDHHC21, UBXN11, RAD54L, ATM, CEP295, RAD54B, FGD4, NFKBID, GOLGA4, NSFL1C,
LPCAT2, NSUN5, CLEC2A, VEGFA, TOX4, EXD2, SLC26A9, NFAM1, POU4F1, PGK1, H6PD, SMG1, FOXP4, NBEAL2, GBGT1, NDUFB9, PCNT, NACC2, TRPM4, EPG5, CDC25A, NUCB2, PFKFB4, TAGAP, LRCH4,
SLC39A13, ANXA2, FAM43A, ARHGEF12, SH3GL1, BATF, SIGLEC6, PAQR8, HERC1, ZXDA, SFTPA2, BIN2, PTPMT1, PDCD5, SF3B6, MEIS1, DRC4, TPCN1, DUSP10, GRIPAP1, TESC, ETV4, SLC22A5, THBD, NMNAT3,
ABLIM1, CLIC1, TMEM230, LAMP1, AP5Z1, FNDC10, SORBS3, SF3B1, MTMR14, LRG1, SLC3A2, SIGLEC7, RNASE2, FILIP1L, PGPEP1, ZNF84, PLEKHO2, SLC7A11, MAFG, IQGAP3, S100P, TGFBR1, XPO5, GYPC, VPS13C,
FBXO9, TRAM2, NFKBIE, PINK1, GLB1, DAGLA, ITM2C, STK35, CDYL2, TNFRSF14, DHX34, MS4A7, LASP1, PSMF1, ABHD11, CMTM3, ATP6V1F, CST3, NRBP1, JUND, IPO9, NCS1, CAPN7, TESMIN, PDHA1,
ASL, PTPN12, FNDC3B, SKA1, CYP46A1, SLC17A9, SIGLEC5, MT1E, SLC25A15, DENND2D, MGAT4B, TTLL3, IRF9, PTAFR, CCL2, PRAM1, NLRP7, LMO7, MYO7A, SAMD10, ZFP36, ZDHHC5, AOAH, GALE, PNKD,
STXBP5, SLC27A2, PCM1, PCBP3, FKBP4, WDFY1, TPRA1, ARFGEF3, TNFRSF12A, SCAMP2, B4GALT4, ADCY8, SNX20, MAP4K2, SIGMAR1

Down-regulated or lower (1440):
PAICS, SMAD1, NARS2, CNOT6, COPS7B, RBM3, PRXL2A, SUMO2, ALKBH8, PFAS, OAS2, TRIM22, RPL18A, RPL13A, MUSK, EIF3H, RNF168, CDV3, ATP5MG, NRIP1, F2RL3, USP46, APBB1IP, VPS37B, SNX6,
NNT, BTN3A2, MYB, STIM2, PTPRA, GPRIN1, FUBP1, MLLT6, PCGF5, FTSJ3, PRMT1, MEF2C, TMSB10, EHD4, DOCK7, HAP1, NDUFA10, PALD1, DRAP1, PHC1, SMARCA5, PPP6C, MT1X, PPP1R10, PROSER2,
HELLS, EIF4E, ECI2, CEP70, LYRM4, ARVCF, PTOV1, PPP1R16B, SPIB, HNRNPA1, SYK, UBASH3B, GTPBP4, NCBP2, PTPRS, MAP3K20, DNTT, ZBTB12, ZNF217, TIFA, KIF13A, EIF3D, RPL37A, HDAC5, SDK2,
ZNF32, TSPAN13, KCNJ2, EEF1G, CELF1, FCRLA, DOLPP1, AKNA, LSM14B, NAA15, GPM6B, ARMCX6, PARP14, CD53, FNIP1, KHDRBS1, PACSIN2, SET, CISD1, C12orf43, RANBP9, MOCS2, HDLBP, KAT6B, IDH2,
SRSF3, RAN, SDC1, HINT1, LGALS3BP, NUCKS1, GNAI1, CTSO, FAM111B, RTKN2, SH2D4B, PDGFRA, B4GALT2, SLC35F2, DHX30, TBC1D7, VPREB3, PPP1CC, DNAJC5, TRIM6-TRIM34, METTL16, TBC1D4, CD84, RASA4, RBMX,
UBE2E2, TLE1, GAB2, PACS1, HLA-DQB2, ELOF1, RPL23, ACBD7, ERG, ZNF562, NCOR1, INTS5, YY1, PEBP1, PHYHD1, SBF1, CNBP, CASC3, TGFBR2, SNX15, POLR1A, DGKD, ERGIC1, DTX1, UBE2S,
LTA4H, EIF3C, RIPOR2, IRF4, MPRIP, RPS20, ZIM3, CALM3, SOD2, SVIP, SLC25A11, UBE2I, GNA13, FOXO1, NLK, NAV1, TMEM263, LRRC8B, PCDHGC3, SYVN1, KCNS3, RPS8, DDX6, SEC14L3, TTC7A,
ALDOC, PTPRM, LGR6, MICAL3, PSD3, WDR59, PRKCH, SERBP1, PHF21B, RNGTT, PCBP4, PLIN4, AKAP1, MTHFD2, RRP7A, SLC38A5, MAP4K4, CD24, TMEM14B, TBL3, LDLRAD4, COPS3, TPT1, ADPRHL1, CDK2,
C3orf52, GRK2, PFDN1, HDDC2, ZNF426, DDX56, ATF5, IPO7, MYH10, FERMT2, DUSP12, CHST15, PSMD3, MARVELD1, MCAM, IFI35, C12orf75, FKBP11, NIBAN3, COL9A3, ATP5MC1, TBL1XR1, RPL26, PATZ1, TPD52,
HNRNPF, USP7, OXR1, STOX1, MLXIP, TBL1X, CCNI, NKD2, FEN1, UBQLN1, BTG1, PAPOLA, HOOK2, BCL11A, LSM12, VPS13B, RPS9, CLEC2D, ZNF117, RPL5, FZD9, CYB5B, ELMO1, RPS6, PPP1R7,
NELFB, TUBA1B, SGPP1, EEF1A1, CELSR2, RBM12, BCAR3, MAP2K6, FAM117A, ETNK1, MYO18B, FAU, PROC, GRB2, PSMA6, RPLP1, RBM14-RBM4, STK25, SNX19, MRPL52, PGM2, IGLL1, NSA2, GLTP, FOXO6,
CBX5, DHX37, HNRNPA0, BDH2, PPP2CA, SATB2, ASMTL, KTN1, UIMC1, ALDH5A1, DLAT, RAG1, NOL11, ACLY, ZSWIM6, ABI2, ENO2, EIF4G1, ACACA, PARG, RASAL1, SNRPN, CACNA2D3, SRP14, ZFAND1,
XRCC5, POLR2B, PRKAR1A, GLRX, RPL37, SLC25A4, GUCY1A1, WWP1, STRBP, IPO8, UNK, TUBB, GPS1, AGFG1, SF1, NUP50, PITPNM2, MEF2D, STAP1, VLDLR, QSOX2, TEAD4, CCDC50, SMARCE1, ZNF28,
PTK2, RHOBTB1, ASCC2, HLA-DMB, XRCC6, NPY, FOXL1, RHOA, ATF6, GNAS, MGMT, RPL34, CCT5, NADK2, CHEK1, ARID5B, CRYZ, WDR43, BUB3, RPL7A, GCFC2, GFOD1, PGBD5, DPYSL2, SYMPK,
KDM3B, SRFBP1, PFDN5, SEPTIN6, STIP1, DDX39A, MPZL1, SYNRG, CD2AP, SRRD, DDR1, GRAMD1A, SESTD1, NOP53, PIGU, PLEKHO1, MRPS27, LRP10, ZNF511, OSR2, POLE3, GLRX3, PUM1, GALNT2, GDF11,
ZNF331, ZNF485, TRANK1, SERPINH1, KDM4C, ARPP21, PINX1, SART1, DR1, SLC39A9, SSRP1, TBC1D22A, MEF2A, SOX7, ABCB4, TMEM131L, BAG2, NREP, RUVBL2, ACIN1, NAP1L1, XBP1, CLEC20A, MDK, PDIA6,
MEX3A, MLLT10, PKP4, MYLK, PKIG, CTCF, ZMYM2, NPM1, CDK4, BLMH, ZNF423, CHRAC1, ABCG1, IARS1, ATP1A3, SCRIB, STC2, BICD2, MAP4K1, SLC25A3, B4GALT6, NME2, STARD7, TP53I13, KIF26A,
TLE2, CCT6A, PPP2R3B, VWCE, IFIT5, MTREX, ALKBH3, ATP8B2, PPFIBP1, KCTD17, EEF1B2, LYRM7, REV3L, HIP1R, GPX7, MYO1D, RPL21, ARID1B, SPNS1, SF3B2, UBAP2, USP13, PPP1R14B, TPST2, HNRNPD,
FAM120A, SMAD5, HNRNPL, CCT2, CSTF2T, TLE5, ZNF765, FAM171A1, ATP10D, GPHN, FOXK2, DHX40, GRK6, ZFY, TMEM243, ALYREF, STK40, AURKAIP1, IRS1, SMG6, PAFAH1B2, ZNF738, SEMA4D, THOC3, RGMA,
CECR2, CIITA, HLA-A, RAD21, SDHA, EIF4G2, ZNF761, CAMK1D, SPATA13, PIK3CA, PGAP2, SYNE2, RPS11, RNPS1, MLLT11, MBOAT2, MRPL19, AEBP1, SGPL1, PKN3, UBE2D3, COX7C, COASY, NRN1, IL7R,
ZNF736, ABCC1, FUZ, SERPINB9, IVD, CA2, EHMT1, G3BP2, IRF2, MYO5C, H2AZ1, TRAF7, FMNL2, ZNF813, ABI1, KPNA2, UTP4, TCF7L1, ZC3H18, MRPS7, MCUB, UCP2, MTDH, RHOBTB3, FYTTD1,
CRTAC1, TRIM5, TMEM97, SEPTIN11, MYEF2, E2F7, NME4, LRRC8C, THNSL1, SPTAN1, CD22, POU2AF1, NME1, TUBA1A, EIF3A, ALOX5, FAM234B, DDIT4L, RAB30, STAT6, TRAFD1, NTHL1, SMIM29, ST13, PPP2R5C,
PHLPP1, SYNE3, PELI1, SUPT16H, MAPKAP1, TRUB2, PPTC7, NMT1, EFNB2, YBX3, SIDT1, JARID2, ZNF253, TCF7L2, GATAD2B, DIAPH1, SETD7, CUL3, ZBED4, TRA2B, TMED2, CAPRIN1, FAM241A, BRMS1L, PRDX1,
CDC42SE2, ATP8A1, GTF2I, DOK7, HDGFL3, CARMIL2, RAPGEF2, TTLL12, NSD1, EIF3F, INO80C, RSL1D1, FPGS, PDLIM1, ZNF107, APOBEC3G, LARP4B, MDM2, RPS2, SKIC3, MED24, CPSF6, PDXP, EIF1AY, RPS3A,
MTF2, MBNL3, FOXP1, CRIM1, TRAP1, TAF15, TCERG1L, DHX33, NUDT5, SCML2, HSPA4, NUP98, MCCC2, MAD2L1, RPLP0, PPP2R5E, ZCCHC7, SLC7A5, MAGED1, KIT, SMU1, SMARCC1, GATAD2A, GPSM1, TAPT1,
CD19, BEND5, APOBEC3C, GPBP1, SEPTIN8, GIT1, TRAPPC4, CHORDC1, MACIR, RCSD1, LEF1, RAPGEF5, PKN2, CCDC86, CDC42BPA, PFKM, PTGDR, CHD4, SCML4, GLI3, TK1, SORBS1, RBMXL1, G3BP1, MARK2,
ITM2A, CTBP2, RACK1, WAC, IPO11, HOMER1, AKR1B1, MPP3, ZFP1, APCDD1, PRKCA, RPS23, MEN1, ATP5F1B, LTBP3, CIAO3, HPS4, ARL16, LIX1L, NBDY, CDC20, MZB1, DENND5B, CIZ1, LRRC28,
DDB1, REEP3, ZNF772, RCC2, PAX5, ERAP2, SAMM50, SERINC5, CLSTN3, IMMT, MRPL30, TACR1, ISM1, RUBCNL, SINHCAF, SEC14L2, EIF5AL1, MCTP2, NUP88, BCL6B, MTMR1, ISOC1, CALM1, CHN1, TNKS2,
DNLZ, MYO10, DNAJA1, SCAMP1, DVL2, ING5, NMD3, PTMA, SLC16A1, CCNB1, HNRNPM, UTRN, CFH, CHCHD2, HOMER2, KIF3A, RASSF3, ANKRD17, TCOF1, NLRC5, FABP5, MYO18A, MOB1A, RPL35, LIG4,
KPNB1, ADSL, LDHA, RFWD3, SPOUT1, COG4, PYCR1, UBE2G1, SUSD6, GNB1, TLE4, PIK3AP1, KMT5A, CD79A, SPTBN1, SDCBP, IQSEC1, USP11, MTCL1, TUBB4B, SMARCA2, AASS, UBB, CHST11, PRKCZ,
HNRNPAB, PLCL2, SRSF8, KARS1, ID3, CD79B, APOBEC3F, RPS14, CASK, CYFIP2, HDHD5, E2F2, ZEB1, ANKRD11, NUP93, WASF1, FYN, GDI2, NEURL1B, MYO1B, RPL10A, MAN1A1, GCNT1, ZNF618, BMS1,
HSPA8, RPS12, ILF2, RPL6, MSI2, SNU13, EIF4A1, ATP2A2, ANTXR1, XYLT1, VAMP5, B4GALT1, PES1, CHST2, PTPN11, DDX54, RB1, HMGN5, RAG2, OSBPL11, LIPE, GATM, TSPYL1, ATP5F1A, FANCF,
METAP1, NYNRIN, ZER1, SLC25A6, ARMCX3, CCNC, NEXN, RTRAF, YEATS4, AHSA1, UBE2C, CSRP2, RPL35A, BKGD, PIP4K2B, SH2D3C, UPF2, ATF4, NIPA1, FAR1, RAVER2, NUDT21, CDK14, ATG4B, TFDP2,
NSUN2, CCNF, NEK9, AP2M1, CHML, ZMAT3, SUMO1, IDI1, TMIE, ASAP1, CDK2AP1, SMOC2, USP32, BCL9, DHTKD1, COX6A1, POLR3G, SCFD2, EVC2, GAPDH, TRIM25, MCUR1, HRNR, NIN, RPS21,
NOP9, IKZF3, HLA-DRB1, CD96, VIPR2, SLC16A14, ARPC5L, MAPRE2, TMEM183A, CCND3, AK4, NT5DC2, FXR1, NOL7, RPS5, POU3F3, ELAC2, FCHSD2, MARS1, TESPA1, CDCA7, HSPD1, SLC35D1, PELP1, PROB1,
ZBTB18, FKBP5, ITPRIPL1, BAHCC1, DCTN1, RABGAP1, ABHD17B, IRX1, BZW1, N4BP3, RANBP1, EPB41, MKRN3, RPS4Y1, PCDH9, DAXX, MYBL2, SMDT1, SEPTIN9, PLD4, THRAP3, BCR, CYB5A, TERT, DCP2,
RASA4B, RAB34, GPR155, NOP58, UHRF1, MAD1L1, RPL19, HNRNPC, PAIP2, DPEP2, C12orf57, CNOT1, PER1, SPINT2, GALM, TMPO, TMEM181, RUVBL1, WDR41, STK24, SLC44A2, LGR5, TNFRSF13C, ATRNL1, RPSA,
PDS5A, ELOVL6, NRAS, SEPHS1, JPT2, UBE2L6, PHB1, PTEN, CRAMP1, TTC5, DHX36, RTP4, EPB41L5, FBXO34, HNRNPK, RIMS3, IRAG2, USP6NL, HSD17B7, NAT10, ID4, MARCKSL1, CD9, RPL4, NFIA,
VEZF1, RPL12, LDLRAD3, HLA-DMA, R3HDM1, TOP1, NUTF2, PA2G4, JMJD1C, DDX19B, NSMCE1, PUM2, LARP1, TCEAL1, TMEM135, PTBP3, ZNF776, CALM2, PTPRCAP, RPL3, GLRX5, XPO6, RPS25, OXCT1, TRIB1,
DDX47, CTDSPL2, CCDC117, PRPF19, ENOPH1, SLC25A21, EEF2, HMBS, NUS1, TAFA5, BLNK, PAFAH1B1, KLHL6, ALDH3A2, CRACD, GNG2, VEGFB, HDAC2, TFRC, LDHB, RABL6, SMTN, KIAA0040, EIF4A3, NHP2,
CASKIN2, RPS13, AKAP12, HIRA, RANGRF, TRIM32, SARDH, RNF145, SOCS2, C14orf132, DLG1, SREBF2, HIF1A, TSLIG3B, GCH1, CDK20, LRRK1, HMGCS1, BCKDHB, CTNNBL1, JUP, UGT3A2, PRKD3, CMIP, GSPT1,
DDX3Y, PCBP2, PUF60, RAB6A, BAZ1A, PIK3R1, METAP2, CCT7, ARHGAP5, IGF2BP3, IFT22, MTSS2, EWSR1, HSD17B12, SMARCD1, WDR36, ETS2, PSME2, MMP12, MCRS1, MYC, NXN, MPPED2, TUBB2A, CACHD1,
SSBP2, SARS1, SLC38A1, PPM1K, CBFB, RHOH, GOT2, RABEP1, ZFP36L1, GNG7, EIF4B, FIBP, TRMT112, MRPS16, RPL15, TKT, MED22, UBE2D2, ADD2, PPP6R3, SENP3, USP36, FOXN3, FKBP3, ATP5MC2,
TMEM237, RACGAP1, NADK, ARMH4, NKIRAS2, DPH5, SLFN11, FNBP1L, PTPRF, CDPF1, AMOTL1, UBE2L3, SPTBN2, IST1, BIRC5, RABEPK, HLA-DRA, CD81, KDM2B, SRSF2, FAT1, SPRED1, SYNCRIP, AP1B1, CLEC14A,
JADE3, STK39, SEPTIN2, GNA11, PLEKHA2, RAD23B, HDAC7, C1QBP, SLC25A15, RPS3, EPB41L2, PALS2, RGS16, CDK2AP2, RRAS2, ULBP3, RMND5A, CCT3, USP22, TOMM22, GTF3C2, PLEKHG4B, PDE4A, ARHGEF7, BACH2,
NUDT11, IKZF2, BRD1, SUDS3, BUB1, AHDC1, XAF1, TDG, EBF1, WBP11, TMEM256, ERAP1, PRKCE, ZNF823, ZBTB10, MAP2K3, NSG1, DUX4, LRBA, ENAH, RUNX1, ZNF704, BNIP3, MOB1B, SMARCA4,
CKAP5, LAP3, C11orf98, LIMD2, RPL23A, DIPK1B, MTMR4, ASPM, HMGB1, ZNF681, KIF5B, QKI, CASP7, TMCC3, PPP1CA, PABPC1, PAG1, DHX9, BTN3A3, ABHD15, YEATS2, FJX1, PAN3, HIVEP3, SREBF1,
UXS1, PDE3B, RPL22L1, LMNB1, HDAC9, LARP4, AFMID, FADS2, CUX1, SSH2, PHACTR1, ELAVL1, CSF2RB, TOP2B, YWHAQ, LRRFIP1, CD74, ATF7IP, BTN2A2, GTSE1, TRIP6, HERPUD1, DEK, AFDN, SOX4,
BCL7A, AUTS2, ADNP2, DBN1, CSNK1E, GBP4, NRG3, DECR2, TRUB1, ZNF544, ESAM, TSPAN14, FNBP1, MAT2B, CTPS1, ZAP70, HDGF, KCTD20, NCKAP5L, CNOT2, ANKRD40, SORT1, SZRD1, SFPQ, RAB11FIP3,
CKS2, POLR3H, SMARCD2, ICAM2, CARHSP1, DDN, ZNF207, RPL27A, AFF3, WIPF1, TRAF4, RPL29, EIF3L, CD38, VPS72, VPREB1, HSF2, TENT5B, PRKCI, HBEGF, SLC35B1, PSME1, ATP1B3, KDM1A, RIC1,
RPS15A, RERE, BTN3A1, FBRSL1, ST6GALNAC6, KDM1B, DAAM1, TFIP11, SLC7A6, PLK1, REPS1, TP53, HEY2, DOK3, CFAP97, BTBD3, PSME3, POLM, NUMA1, IFT46, NKAIN4, CD72, SLC71A1, BCAT1, CCT4,
UQCRQ, LLGL2, CCDC69, DNAJC14, LAPTM4B, PTGES3, SMARCB1, NOA1, AGAP1, RPL27, GPR176, MRPL48, HSP90AA1, PTK7, BSPRY, ATIC, THAP4, AMBRA1, FAF1, KCNQ5, RBP1, RPL14, CDK6, STYX, QRSL1,
YME1L1, NR3C1, UBE2J1, TPGS2, MAPK1, ZHX2, SNTB1, AEBP2, MAML2, DMAC1, GPR174, MTA2, NUP188, THAP11, RPL7, PIK3C2B, USP9Y, COBL, FBXL4, PDS5B, SASH3, PARD6A, RFX5, MAPK1IP1L, GNB4,
LNX1, GRAP, RPS27, GPER1, ST6GALNAC4, VOPP1, CAAP1, PSMD1, HLA-B, GFRA1, MRPL3, MAX, FUBP3, YWHAE, CHD7, SRSF1, ZNF22, CLTC, UBTF, IFI16, ACTG1, SPOP, LANCL1, ZNF493, YWHAG,
ANAPC5, RFK, SLC9A7, SLC8A1, STAMBP, ACOT2, DIP2C, PWP1, UBA7, UBE2E3, SAV1, TBC1D14, MACROH2A1, RPS16, BCL2, APEX1, FLII, EIF2B1, SRP9, ZNF608, VIM, IFITM2, MAPKAPK2, ARHGAP9, GJD3,
SEMA6C, SEC24C, HERC5, KIF11, MATR3, KANSL1, ARCN1, CPXM1, PXMP2, STK38, ZNF827, AGL, EPB41L1, CD59, PHB2, HMGN3, YTHDC1, PRMT5, TINF2, PPM1H, H3-3B, DYRK2, NUDT4, CCNB1IP1, RIMKLA,
VASH2, SF3B3, SYNJ2BP, ST6GAL1, ZNF91, SLC25A39, DYRK3, NIP7, ASAP3, POLDIP3, PMEPA1, SLAIN1, VDAC1, INCENP, PARP1, GNA15, CDYL, FGFR1, PTP4A1, UBE2N, TRAF3IP2, RALGPS2, RASD1, ZC3H7B, NIPSNAP1,
ZNF286A, GTF2IRD1, MDFI, PSMB9, PGAM5, MT1G, MTA1, HLA-DPA1, WBP2, PRUNE2, ATXN10, FAIM, CRLF3, AS3MT, UBE2R2
